Organism: Homo sapiens
Source: Harmonizome dataset Carcinogenome Chemical Perturbation Carcinogenicity Signatures
Set type: small molecule perturbation
Association: gene-small molecule perturbation associations by differential expression of gene following small molecule perturbation
Measurement: gene expression by L1000 assay

Increased expression (30):
- RRS1 (regulator of ribosome synthesis 1)
- INPP4B (inositol polyphosphate-4-phosphatase type II B)
- DIPK1A (divergent protein kinase domain 1A)
- RPL39L (ribosomal protein L39 like)
- MYLK (myosin light chain kinase)
- SKIC8 (SKI8 subunit of superkiller complex)
- ADRB2 (adrenoceptor beta 2)
- HDGFL3 (HDGF like 3)
- CHN1 (chimerin 1)
- PPARG (peroxisome proliferator activated receptor gamma)
- HOXA10 (homeobox A10)
- MINDY1 (MINDY lysine 48 deubiquitinase 1)
- TNIP1 (TNFAIP3 interacting protein 1)
- TREM1 (triggering receptor expressed on myeloid cells 1)
- AGL (amylo-alpha-1,6-glucosidase and 4-alpha-glucanotransferase)
- CIAO3 (cytosolic iron-sulfur assembly component 3)
- CARMIL1 (capping protein regulator and myosin 1 linker 1)
- MAP7 (microtubule associated protein 7)
- NUDT9 (nudix hydrolase 9)
- TBP (TATA-box binding protein)
- CHMP6 (charged multivesicular body protein 6)
- MEF2C (myocyte enhancer factor 2C)
- GSTZ1 (glutathione S-transferase zeta 1)
- ABCC5 (ATP binding cassette subfamily C member 5)
- WDTC1 (WD and tetratricopeptide repeats 1)
- MACROH2A2 (macroH2A.2 histone)
- FOXO3 (forkhead box O3)
- PEX11A (peroxisomal biogenesis factor 11 alpha)
- LUM (lumican)
- TIMM22 (translocase of inner mitochondrial membrane 22)

Decreased expression (27):
- CASP7 (caspase 7)
- TUBB6 (tubulin beta 6 class V)
- OXA1L (OXA1L mitochondrial inner membrane insertase)
- DNM1L (dynamin 1L)
- CNDP2 (carnosine dipeptidase 2)
- HSD17B11 (hydroxysteroid 17-beta dehydrogenase 11)
- ZNF586 (zinc finger protein 586)
- CD320 (CD320 molecule)
- ADI1 (acireductone dioxygenase 1)
- CCDC86 (coiled-coil domain containing 86)
- IARS2 (isoleucyl-tRNA synthetase 2, mitochondrial)
- NGRN (neugrin, neurite outgrowth associated)
- SLC35F2 (solute carrier family 35 member F2)
- DUSP6 (dual specificity phosphatase 6)
- KDM3A (lysine demethylase 3A)
- PCCB (propionyl-CoA carboxylase subunit beta)
- SCAND1 (SCAN domain containing 1)
- HMGCS1 (3-hydroxy-3-methylglutaryl-CoA synthase 1)
- RGS2 (regulator of G protein signaling 2)
- FAIM (Fas apoptotic inhibitory molecule)
- EIF5 (eukaryotic translation initiation factor 5)
- PEG10 (paternally expressed 10)
- HSPA8 (heat shock protein family A (Hsp70) member 8)
- MAPK13 (mitogen-activated protein kinase 13)
- IP6K2 (inositol hexakisphosphate kinase 2)
- TBC1D8 (TBC1 domain family member 8)
- CCNB1 (cyclin B1)

Gene set: CRCGN014_HEPG2_3H:B18
michler's ketone 39.6 um perturbation at 3 h in HEPG2 (Carcinogenome)
